Set: ATM.PRKDC CPC014 A375 6H:BRD-K25311561-001-03-2:10
Species: Homo sapiens
Database: KEA3, L1000FWD kinase drug targets library
Content: genes that change under drugs that target the kinase (L1000)

Genes (425):
CAMP, HSPA2, APOD, DHRS2, CDKN1B, IKZF1, METTL3, SOD2, RPL36AL, MT1X, CDK4, TNC, GMPR, NPTX2, RHOB, HLA-C, RPL23, ST13, CNN1, BRD2, SHANK2, ARG1, PDCD4, PSMB8, NDFIP1,
NUDT9, LAPTM4B, SPRY1, TXNIP, LAMP1, G6PD, AKR1B10, GARRE1, CALM1, PCCB, GRWD1, FOLH1, SF1, TPD52, CD52, DHCR7, HCP5, TXLNA, CYP27B1, AKR1C2, SCNN1A, CCK, NOTCH2, CD84, HSD17B11,
CXCL8, CHI3L1, EIF3H, DNAJB1, CDC20, DIPK1A, ALDH1A3, SCUBE2, TIPARP, C2CD2, CPSF7, MLF1, IFI6, FYB1, ARPC4, CCR2, VCAM1, CD69, KRT81, CTSH, DUSP2, ALDH1A1, IFRD1, PHLPP1, PLK1,
SLC38A2, SLAMF7, DUSP6, HMGCS2, DSG3, AP2S1, RPL38, CREB1, LETMD1, SST, FOLR1, JUN, STS, TRIM16, LAMP3, SLC7A11, MS4A6A, PCDH8, UBE2M, ALDH1A2, NUP98, DAPK1, KRT15, FBXO11, WSB2,
VPS28, H1-0, MRPS16, HOXB2, SMYD2, TSPAN13, MYCL, CCL18, IL1R2, HSPA13, IGBP1, SLC25A1, GABRP, ZW10, LTF, APEX1, NDRG2, NDRG1, TAP1, EMP3, H1-10, MAP4K4, COQ8A, ARHGAP32, MMP9,
BCL2A1, ETV1, KLF6, RPL26, ITPR2, YWHAE, ILF3, MAGEA6, PGD, KLF4, MT1HL1, ANG, ABCC4, CXCL12, GALNT2, PTPRO, C5AR1, F13A1, MTMR11, CD14, MYBL1, DLK1, RAC2, TUBA1A, WIF1,
CCDC86, NBPF10, STXBP2, SLC16A7, DEGS1, SRPX, IGHM, TLE4, CCNB1IP1, TBCB, DYRK2, CLU, NTS, XIST, RNASE4, IFRD2, CYB5A, TIMM9, TM9SF3, SPINK1, CAST, VCAN, TNFRSF11B, PEX11A, FOSB,
PRG2, DEFA4, GNAS, GPNMB, MRTFB, KLHDC2, HMG20B, ARHGDIB, CYP51A1, TMT1A, KIAA0753, ACAT2, SHTN1, SDC2, CALD1, MUC5AC, PGGHG, MDFIC, FCMR, USO1, CD44, FHL1, CXCL5, RNASET2, CD163,
THBS1, CYC1, KRT6A, IL1RN, CELF2, LSS, SESN1, LARP1, PDE4B, BTK, ETV5, POLR2I, NUP107, MNDA, CACNA1A, TRD, MMP7, PUDP, MEOX2, ZBED2, SPRED2, TGM2, NME4, FBXO21, MOB1A,
PCP4, DCLK1, TLK2, CST7, TSKU, SERPINE2, EPN2, IFI27, EIF1, CSF2RB, ETS2, CTTN, LSM4, DIP2C, HNRNPH1, CCL20, SCN3A, CLIC4, BAD, CHIT1, MAGEA3, DDX21, UBE2S, ATP2A3, PLSCR3,
XYLT1, PRKAR2B, TBX3, CASP1, MRPS12, MT1M, COX7C, BMP4, GM2A, TM4SF4, BPI, CTSB, ACP5, INSR, DCSTAMP, TNFAIP3, RARRES1, HMGCS1, LMO3, CPM, GPRC5A, PEG10, LGALS1, GOLM1, CEACAM8,
ID1, GALNT10, NRGN, FGFBP1, CAPZB, ANXA1, CXCL14, PPFIBP1, DSC3, MEF2C, POLG2, CNOT2, EFNB2, SNX10, EIF5A, SLC19A2, PLAT, CALML5, MGAM, TXNDC9, ROBO1, OXTR, PTHLH, WDR1, PLEK,
ISOC2, HLA-B, GLUD1, GPATCH8, TOX3, NPL, ARHGEF40, PXMP2, ACD, OPHN1, ELK3, RHOBTB3, SRSF5, CSRP2, WEE1, TNFRSF10B, RDX, PLXNB2, CAMK2N1, ANXA5, SEMA6A, PLTP, NTRK2, PAICS, MPRIP,
ADAT1, LIMCH1, TMEM176B, EEF1A2, CUX2, OXA1L, VAV3, ADAMTS3, PCSK1, WT1, AFP, MT1F, DARS1, JUNB, BCAT1, TACSTD2, VEZF1, PSMD2, AKR1C1, IL6R, COPS7A, BTBD3, HOXB6, HLA-DRA, SFN,
CCN2, DLD, FSCN1, TAF1D, IPO7, IGFBP2, RPP25, MME, CCT2, NMU, STK17A, WFDC2, AZGP1, MAP7, LCN2, AZU1, GDF15, SRC, PDK1, GATA3, HLA-G, F3, UCHL1, WASHC4, GSDME,
GNL3L, MXRA5, CD99, PDIA6, SDC4, DNAJA3, IL6ST, PMM1, GPC3, ZNF586, CRIP2, CCNB2, PVALB, CD24, PBX3, FXYD6, NEFM, SLPI, MT1G, ATF3, CSTA, BTG2, SLC47A1, HIRA, LAPTM4A,
CXCL13, GJA1, RRAGD, MAMLD1, FABP5, WSB1, PAK3, EMX2, LYZ, CD93, NOTCH1, NEFL, DCN, SORL1, ASNS, ALDH6A1, ARL4A, ATP1A1, FST, CHIC2, HPCAL1, VSIG4, MRPL12, GOLGA8A, NCF2
